Set: MAPKAPK2 knockdown 96h HCC515
Species: Homo sapiens
Database: Enrichr library L1000 Kinase and GPCR Perturbations
Set type: genes differentially expressed after knockdown, knockout, mutation or overexpression of the named gene
Resource: https://clue.io/

Up-regulated or higher (300):
AAK1, ABCC3, ABL2, ACKR5, ACOX1, ACSL6, ACTR8, ADAM22, ADGRV1, AGRP, AKAP11, AKAP5, AKAP6, ANGPT4, APBA1, APEX2, ARFGEF2, ARHGAP1, ARMC9, ASH1L, ASIC1, ATP2B3, ATP6AP2, ATRX, ATXN2,
BMP1, C2CD2L, CACNA1B, CATSPERB, CBFA2T2, CBLB, CCDC82, CCKAR, CEP250, CHRNA6, CHST3, CLCNKB, CLDN11, CLOCK, CLSPN, CLTCL1, CNKSR2, CNTLN, COL4A1, COLQ, COQ8A, CPLANE2, CREB3, CREBBP, CRTC1,
CRY2, CTDSPL, DCAF4, DDX27, DENND5B, DGKE, DHRS7B, DHX58, DIAPH2-AS1, DIP2C, DOCK5, DOK3, DOT1L, DRD2, DRICH1, DTX2, DTX2P1-UPK3BP1-PMS2P11, DYM, ELP6, EMC3, ENOX2, EPB41L4B, EPM2A, ERBB3, ERC1,
ERGIC3, EWSR1, EXOC7, F2RL2, F2RL3, FAM120C, FAM13C, FAM76A, FBXO4, FBXW10B, FGF16, FGFR1, FLII, FLJ11710, FOXN3, FRMD4A, FRMD8, FRMPD4, GABPA, GABRA3, GAS8-AS1, GBX1, GCGR, GIGYF2, GIT2,
GJA9, GJC1, GOLGB1, GON4L, GPATCH4, GPLD1, GPR31, GPX5, GRIN2B, GRM5, GRM8, GTF3C2, GUCA1B, GUCY2F, H3C7, H3C8, HAPLN2, HBP1, HDLBP, HECW1, HEMK1, HFE, HTR1D, HUWE1, IKBKE,
IL17RC, IL22RA1, IQSEC2, ITGB1, JRK, KCTD15, KIAA1549L, KIAA1654, KIDINS220, KMT2D, KRTAP1-3, KRTAP2-4, KRTAP4-7, LAMB4, LARP1, LGALS13, LIG3, LIMD1, LIN37, LINC00588, LMAN2, LMF2, LMO7, LOC100093698, LOC100131532,
LRRTM4, MAL, MAML3, MAT2B, MAU2, MBTPS2, MCM3AP, MCPH1, MED12, MED14, MGAT5, MINDY2, MLLT10, MMP16, MOCS3, MRPL41, MSH3, MSH4, MTCL2, MTMR14, MTMR4, MTMR8, MYBL2, MYCNOS, MYO7B,
NCOR2, NDUFA2, NEUROD4, NFS1, NFX1, NOCT, NOL10, NOX3, NPAT, NPRL3, NPVF, NTRK3, NXPH3, OR10H2, OR2J2, OR3A1, OR3A3, OSBP2, OSER1, P2RX2, PAPPA2, PCDHGA1, PDE1C, PDK2, PDPK1,
PHF3, PHTF1, PIK3C2G, PIN1P1, PITPNM3, PKDREJ, PLCG1, PLP1, PML, PMS2P2, POM121L2, PPIA, PRDM10, PRKAR1A, PRKCA, PRR34, PSG11, PTPN1, PYCR3, PYGO1, QPCTL, RARS1, RARS2, RNASEL, RNF123,
ROBO4, RPL15, RPL37, RPL7, RPS16, RPS3A, RPSA, RYR2, SCLY, SESN1, SIN3B, SLC18A2, SLC25A22, SLC66A3, SLC7A4, SLC9A7, SLIT3, SMAD5-AS1, SMG7-AS1, SNTA1, SPAM1, SPOP, SSX7, STAU1, SUPT7L,
TADA2A, TAF7L, TAS2R14, TCP10L, TEDC2, TFAP4, TMED10, TMEM115, TMEM248, TOP3A, TRIL, TRMT2A, TRPC6, TSC22D2, TTBK2, TUB, TUSC2, UBE2B, URB1, USP22, USP29, USP9X, VENTX, VPS41, VWA8,
WNT8B, XIAP, YIF1B, YY2, ZBTB32, ZFTRAF1, ZFX, ZHX3, ZMYM3, ZNF133, ZNF154, ZNF208, ZNF222, ZNF223, ZNF224, ZNF225, ZNF235, ZNF287, ZNF337, ZNF460, ZNF493, ZNF695, ZNF839, ZP2, ZSWIM1

Down-regulated or lower (300):
AAGAB ABCF2 ABT1 ACKR2 ACTL7B ACTR1A ADAM30 ADAM8 ADGRE3 ADGRG3 ADM ADRA1D AGO4 AIMP1 AIRIM AMELX AMELY ANKEF1 ANKRD34C ANP32CP ANXA2 ARID3B ATF5 ATG10 AURKC
AVPR2 BAK1 BCL2 BCORL1 BIRC5 BLVRA BMP8B BNIP3 BPY2 BRAP BUD31 C13ORF41 CABP2 CACNG1 CAMK1G CCDC25 CCDC57 CCDC9 CCL24 CCZ1 CDK5R2 CEBPA CEBPB CEP162 CETN1
CHAF1B CHMP1A CHRNA10 CHUK CLCN1 COMMD9 COPE CORT CPNE6 CRADD CRYBA1 CRYBB2 CSK CSNK1E CYP2A7P1 CYP2U1 DAB1 DCHS2 DDAH1 DDR1-DT DDX47 DGCR11 DMC1 DNAJC28 DYRK1A
EML2 EMX1 ENTPD7 EPO EXOC6B EYA3 FAM182B FASTKD4 FBRS FBXO28 FRAS1 FUBP1 FUT7 GAL3ST1 GBX2 GDF15 GDF5 GDI1 GEMIN8 GH2 GJA8 GLP1R GLRA2 GMEB1 GNAT1
GNL2 GPR52 GPR63 GRK1 GRTP1 GTF2H4 GUCY1A2 GUCY2D HCRTR1 HDAC2 HIF1AN HNF4G HNRNPH3 HSF2BP HTR1E HTR7 HTR7P1 ICMT IFNA6 IFT54 IL17A IL3 IQCE JUN KCNC4
KCNJ3 KCNS1 KIF25-AS1 KIR2DL1 KIR2DL2 KIR2DL3 KIR2DL4 KIR2DL5A KIR2DS2 KIR2DS5 KIR3DL1 KIR3DL3 KIR3DS1 KIR3DX1 KISS1 KLHL25 KRT3 KRT35 KSR1 LAIR2 LBR LLGL1 LOC100130331 LOC100294145 LOC254896
LYZL6 MAN1A2 MAPKAPK2 MC5R MDC1 METTL5 MIEF1 MIR622 MKRN3 MKRN7P MLL4 MRPL24 MTMR10 MYH13 MYL7 NABP2 NACA2 NADSYN1 NCR1 NEU2 NHERF2 NKX6-1 NME8 NPY5R NPY6RP
NRF1 NVL OR10C1 OR2B6 OR7C1 OR7E19P OSTM1 OXCT2 P3H3 PA2G4 PACC1 PAXBP1 PBX2 PCNX2 PDE11A PDX1 PEX16 PFKFB2 PHAF1 PI4KB PLA2G3 PLAC4 PLCD1 PLEKHM2 PLP2
PMF1 PMS2P4 PPARA PPARD PPIAL4A PPP1R37 PRRC2A PSG1 PSMC3IP PTPN21 PVT1 RAB11FIP3 RABL6 RAI1 RAP2B RBM48 RGCC RGR RIPPLY3 RND3 ROM1 RPL41 RPS15 RPS18 RRN3
RRP1 RRP15 RTF2 RTN2 SDHB SEC61B SENP6 SH2D3A SLC14A2 SLC28A1 SLC52A1 SLC6A2 SLC7A5 SLC9A5 SNRNP27 SNW1 SOS2 SOX14 SPDEF SRF SSTR1 STAB2 STAMBP SYP SYPL1
SYT12 TAAR3P TAFAZZIN TAS2R7 TBCE TBX1 TBX10 TBX5 TBX6 TCP11 TDRD1 THPO TIAL1 TIMM17A TIMP1 TMA16 TMC7 TMCO1 TNK1 TNP2 TRAF2 TRAV8-3 TRD TRGV5 TRIM17
TRIM62 TRPA1 TUBB7P TYMS UBR4 UCP3 UFL1 USP39 VAX2 VPS4A VPS9D1 WNT6 ZBTB14 ZBTB22 ZFHX2 ZNF276 ZNF324B ZNF385D ZNF444 ZNF613 ZNF672 ZNF768 ZSCAN12 ZSCAN5A ZSWIM8
